Organism: Homo sapiens
Source: CM4AI KOLF21J CRISPRi Gene Perturbation Atlas, Harmonizome

Up-regulated genes (230):
ABCA13, ALDOB, ALG10B, ALOX15, ANKK1, ANKRD34A, ANKRD60, ANXA8, AQP3, ARHGDIB, ARHGEF15, ARX, ASB4, ASCL5, ATOH1, AWAT2, BACC1, BCL2A1, BCL9, BDKRB1, BRWD1, C11orf16, C22orf31, C3orf22, CABP4,
CALML6, CARD18, CASP5, CATIP, CAV1, CBLN3, CCDC159, CCDC57, CCDC83, CD34, CD53, CDH6, CDHR5, CELF6, CFAP221, CH25H, CHP2, CHRFAM7A, CHRM4, CHTF18, CLEC20A, CNTN6, COMMD10, COXFA4L2, CPAMD8,
CPHXL, CPLX3, CRHBP, CSAG1, CSDC2, CYP27B1, CYP4B1, DAND5, DBH, DCAF10, DCPH1, DERPC, DHRS12, DIO3, DPH7, DRC7, DUSP29, EMP1, EPO, ESS2, FAM133B, FAM180A, FAM81B, FASTKD1, FBXO40,
FGF23, FGFBP2, FOXP3, FRAT2, FXYD3, GADL1, GDF3, GH2, GINS4, GJB3, GLYATL1B, GP5, GPD1, GPR83, GSPT2, GSTT4, GYG1, H2BC1, H3C13, HBM, HEATR3, HHEX, HLA-DQA2, HTD2, HTR3C,
HTR6, HUS1B, HVCN1, HYCC2, IGFBP7, IL12RB1, ITGB2, KCNJ15, KCNK12, KCNS1, LCNL1, LDHC, LENG9, LHFPL7, LMX1B, LOC124902436, LPAR5, LRRC10B, LRRC46, LRRC61, LY6G6C, LY6K, MAP3K7CL, MDFIC2, MLC1,
MMEL1, MMP13, MNAT1, MS4A13, MSANTD5, MSLN, MT3, MYH15, MYH7, MYL4, MYO1A, NCOA1, NEU4, NLRP14, NOG, NOP53, NPR1, NR1H4, NR4A3, NTRK2, NUTM2D, OCM2, OLAH, ONECUT3, OPRL1,
OR10K1, OR1B1, OR52P1, PCDHA7, PCDHGA3, PCDHGA9, PDC, PDE6G, PGAM4, PHOX2A, PLD6, PLIN4, PNLIPRP1, PNLIPRP2, PNMA6F, POU4F2, PPP1R27, PRDM9, PROC, PROZ, PRR20G, PRTG, PSMD10, PSMF1, PTGER1,
PTK6, PTPN20, RAB17, RANBP10, RAPGEF5, RARS1, RCBTB1, RDH8, RGPD4, RGR, RGS11, RHAG, RIIAD1, RIMBP2, RTN4RL1, RWDD4, SAMD5, SDSL, SERPINB7, SERTM2, SF3B4, SLC22A24, SLC23A2, SLC26A4, SLC51B,
SMIM14, SPECC1L, SPMIP7, SRGN, STING1, STOML3, SUN1, SYNGR4, TAB3, TACR2, TBC1D28, TDRP, THEM5, TMEM200A, TMEM276-ZFTRAF1, TMEM65, TMIE, TMLHE, TMPRSS12, TMPRSS6, TPCN1, TPX2, TRIM77, TYROBP, WNT10B,
ZBTB44, ZMYND10, ZNF850, ZNHIT1, ZNHIT2

Silenced gene: JAGN1
